Organism: Homo sapiens
Source: Enrichr library LINCS L1000 Chem Pert
Set type: genes differentially expressed after treatment with a drug or compound
Resource: https://clue.io/

Up-regulated or higher (64):
- ADAP1 (ArfGAP with dual PH domains 1)
- ADH5 (alcohol dehydrogenase 5 (class III), chi polypeptide)
- ADRA2B (adrenoceptor alpha 2B)
- APOBEC3A (apolipoprotein B mRNA editing enzyme catalytic subunit 3A)
- APOBEC3B (apolipoprotein B mRNA editing enzyme catalytic subunit 3B)
- ARFIP1 (ARF interacting protein 1)
- ARID4B (AT-rich interaction domain 4B)
- ARID5B (AT-rich interaction domain 5B)
- ASPH (aspartate beta-hydroxylase)
- BCL6 (BCL6 transcription repressor)
- BTBD2 (BTB domain containing 2)
- BUB1 (BUB1 mitotic checkpoint serine/threonine kinase)
- C11orf71 (chromosome 11 open reading frame 71)
- CAPN1 (calpain 1)
- CASP6 (caspase 6)
- CCDC144A (coiled-coil domain containing 144A)
- CCDC59 (coiled-coil domain containing 59)
- CCKBR (cholecystokinin B receptor)
- CCNB2 (cyclin B2)
- CD44 (CD44 molecule (IN blood group))
- CFAP68 (cilia and flagella associated protein 68)
- CLDN18 (claudin 18)
- CROCCP3 (CROCC pseudogene 3)
- CSNK1E (casein kinase 1 epsilon)
- CTSE (cathepsin E)
- CUL4B (cullin 4B)
- CYP1A2 (cytochrome P450 family 1 subfamily A member 2)
- CYTH1 (cytohesin 1)
- DCAF6 (DDB1 and CUL4 associated factor 6)
- DSN1 (DSN1 component of MIS12 kinetochore complex)
- EPS15 (epidermal growth factor receptor pathway substrate 15)
- F9 (coagulation factor IX)
- GPER1 (G protein-coupled estrogen receptor 1)
- HAUS5 (HAUS augmin like complex subunit 5)
- HS3ST3A1 (heparan sulfate-glucosamine 3-sulfotransferase 3A1)
- IGHM (immunoglobulin heavy constant mu)
- IL16 (interleukin 16)
- KATNA1 (katanin catalytic subunit A1)
- LAP3 (leucine aminopeptidase 3)
- LGI1 (leucine rich glioma inactivated 1)
- LOC100287483
- MOG (myelin oligodendrocyte glycoprotein)
- NPHP4 (nephrocystin 4)
- NPRL3 (NPR3 like, GATOR1 complex subunit)
- NR4A3 (nuclear receptor subfamily 4 group A member 3)
- NRXN2 (neurexin 2)
- P2RY13 (purinergic receptor P2Y13)
- PLS1 (plastin 1)
- PPP1CA (protein phosphatase 1 catalytic subunit alpha)
- PRCP (prolylcarboxypeptidase)
- PTMA (prothymosin alpha)
- PWP1 (PWP1 homolog, endonuclein)
- PYCR1 (pyrroline-5-carboxylate reductase 1)
- RASGRP2 (RAS guanyl releasing protein 2)
- SHTN1 (shootin 1)
- SLC5A6 (solute carrier family 5 member 6)
- SOS2 (SOS Ras/Rho guanine nucleotide exchange factor 2)
- TBC1D1 (TBC1 domain family member 1)
- TIPARP (TCDD inducible poly(ADP-ribose) polymerase)
- TRIM13 (tripartite motif containing 13)
- UBQLN2 (ubiquilin 2)
- XPO7 (exportin 7)
- ZNF451 (zinc finger protein 451)
- ZZEF1 (zinc finger ZZ-type and EF-hand domain containing 1)

Down-regulated or lower (69):
- HCG4B (HLA complex group 4B)
- CEP135 (centrosomal protein 135)
- ABHD5 (abhydrolase domain containing 5, lysophosphatidic acid acyltransferase)
- CDK13 (cyclin dependent kinase 13)
- EPHA7 (EPH receptor A7)
- CARMIL1 (capping protein regulator and myosin 1 linker 1)
- GPATCH8 (G-patch domain containing 8)
- ATAD2 (ATPase family AAA domain containing 2)
- ITGBL1 (integrin subunit beta like 1)
- BNC2 (basonuclin zinc finger protein 2)
- BCL7A (BAF chromatin remodeling complex subunit BCL7A)
- ADGRB1 (adhesion G protein-coupled receptor B1)
- ABCA6 (ATP binding cassette subfamily A member 6)
- FAM163A (family with sequence similarity 163 member A)
- GPRASP3 (G protein-coupled receptor associated sorting protein family member 3)
- AKT1 (AKT serine/threonine kinase 1)
- ARHGAP35 (Rho GTPase activating protein 35)
- XBP1 (X-box binding protein 1)
- CYP3A43 (cytochrome P450 family 3 subfamily A member 43)
- OGFRL1 (opioid growth factor receptor like 1)
- NUBP2 (NUBP iron-sulfur cluster assembly factor 2, cytosolic)
- UBE2L6 (ubiquitin conjugating enzyme E2 L6)
- BHLHE40 (basic helix-loop-helix family member e40)
- ERLIN1 (ER lipid raft associated 1)
- FXYD7 (FXYD domain containing ion transport regulator 7)
- PTK2B (protein tyrosine kinase 2 beta)
- CTRB2 (chymotrypsinogen B2)
- CMAS (cytidine monophosphate N-acetylneuraminic acid synthetase)
- SYK (spleen associated tyrosine kinase)
- DNAJC4 (DnaJ heat shock protein family (Hsp40) member C4)
- CLDN7 (claudin 7)
- BAHD1 (bromo adjacent homology domain containing 1)
- MELK (maternal embryonic leucine zipper kinase)
- DNPH1 (2'-deoxynucleoside 5'-phosphate N-hydrolase 1)
- CACNB2 (calcium voltage-gated channel auxiliary subunit beta 2)
- WBP1L (WW domain binding protein 1 like)
- HADH (hydroxyacyl-CoA dehydrogenase)
- FDFT1 (farnesyl-diphosphate farnesyltransferase 1)
- COL8A1 (collagen type VIII alpha 1 chain)
- RAC2 (Rac family small GTPase 2)
- ELOVL6 (ELOVL fatty acid elongase 6)
- DPY19L2P2 (DPY19L2 pseudogene 2)
- NMT1 (N-myristoyltransferase 1)
- CHKB (choline kinase beta)
- GYS1 (glycogen synthase 1)
- PROS1 (protein S)
- NR3C1 (nuclear receptor subfamily 3 group C member 1)
- UTP25 (UTP25 small subunit processome component)
- NPR2 (natriuretic peptide receptor 2)
- KNOP1 (lysine rich nucleolar protein 1)
- CCDC177 (coiled-coil domain containing 177)
- CDKN2D (cyclin dependent kinase inhibitor 2D)
- DNAL4 (dynein axonemal light chain 4)
- LHX1 (LIM homeobox 1)
- SH3BP5 (SH3 domain binding protein 5)
- ABCA5 (ATP binding cassette subfamily A member 5)
- LLPH (LLP homolog, long-term synaptic facilitation factor)
- CD8B (CD8 subunit beta)
- TBPL1 (TATA-box binding protein like 1)
- PSMG1 (proteasome assembly chaperone 1)
- IL27RA (interleukin 27 receptor subunit alpha)
- MAP2K4 (mitogen-activated protein kinase kinase 4)
- AKAP13 (A-kinase anchoring protein 13)
- NPC1 (NPC intracellular cholesterol transporter 1)
- ARHGAP26 (Rho GTPase activating protein 26)
- CDHR1 (cadherin related family member 1)
- CNOT4 (CCR4-NOT transcription complex subunit 4)
- WASHC3 (WASH complex subunit 3)
- DKC1 (dyskerin pseudouridine synthase 1)

Gene list: CPC017 A549 6H-isoflupredone acetate-10.0
